# Colonic Fully Defined Hydrogel GSE147133 1

Organism: Homo sapiens
Source: Enrichr library RNAseq Automatic GEO Signatures Human
Set type: genes differentially expressed between conditions of a GEO RNA-seq study

Up-regulated or higher (250):
CX3CL1, TMEM234, STX8, CPS1, CH17-264B6.4, TIPARP, SH3BGR, CARD14, TTLL1, MRNIP, PRAF2, MRPS6, CFAP44, MTATP6P1, HSF2BP, BP-21201H5.1, LRRC24, LNP1, FABP3, HOGA1, RP11-20I23.3, LINGO1, RABL2B, ZFP90, LRRC27,
ATP5MC2, RPL23AP42, PPT2-EGFL8, EVC, XKRX, RPAIN, THSD1, ZNF793, SIPA1, NDUFB1, RP11-697E2.6, TLCD4-RWDD3, THYN1, RP11-111K18.1, KRT10, LMO2, LY6G5B, RPS10-NUDT3, CTSD, ODAD3, MAK, MST1P2, EDN2, PCDHGA11, ZNF853,
COMMD3-BMI1, LAT, RPS17, SPOCD1, H3P6, RPL37A, CHRNA7, EPOR, TMEM238, CTB-50L17.14, CBARP, GNL1, AHRR, RPL38, TAF8, PARS2, AGAP9, TTYH1, TMPRSS6, CDK20, ANKS1B, TCEAL3, CYP4F35P, RP11-497H16.7, C20orf96,
STEEP1, PET100, WHR1, ST3GAL5, SULT1A3, LCN12, SHC3, SCX, FMC1-LUC7L2, PLEKHG4, CD14, ATN1, CD81, CDK17, ZNF638, GNAL, MTRNR2L11, NDUFA1, RPS29, CARNS1, ZNF345, IZUMO4, SPHK1, ZNF354C, HTN1,
MTND1P23, RP11-723O4.6, RPS23, RP11-977G19.10, ZSWIM1, DHDH, PPEF2, HMGN3, DOCK3, BHLHA15, ZNF436, TSPAN7, ZNF785, CH17-64J14.4, TGFB1I1, FAM174B, FO538757.1, FKBP7, MT-ATP6, ZNG1F, SUPT7L, EPHX3, AC234582.1, MYL6B, PDGFRL,
FAM24B, RP11-762I7.5, MTERF2, RPL11, APOBEC3G, FBXO17, RPL32P29, NDUFA3, RIMKLBP2, AC098614.2, ZFP91-CNTF, AL136097.1, RAB3IL1, ZNF182, VGLL1, IRF3, TMEM216, ROMO1, BTF3L4P2, MITD1, NME3, TNC, NANOS1, CCDC141, RHBDF2,
SLFN13, RPS27, ARMCX2, PCDHGA8, CFAP36, NAB2, ALKBH2, CNPY3, NRSN1, FHAD1, LIMD2, ATP5ME, TZMP1, TUBG2, DDR2, MSANTD3-TMEFF1, AC006449.1, FKBP2, PCDHGA10, RP11-163O19.8, NUDT17, LYPD5, MT-ND4L, ZNF559-ZNF177, IGHV7-81,
RP11-111H13.1, S100A2, DGLUCY, SCNN1D, SYNE4, UBE2M, WNT4, MTCO1P12, XKR6, GOLGA8J, AC009065.1, FLT3LG, NUDT7, RFNG, ADCY10P1, BLNK, ZBTB3, ZNF227, TMEM191C, ZNF572, RAC2, MRC2, FUNDC2, LRG1, GASK1A,
RARRES2, HDAC8, MMP24OS, NT5C1B, CPT1B, FAM3C2P, OST4, TNS1, PIN4, RP11-274B21.3, ZNF596, AC006449.2, AGAP5, ARNT2, SPEF1, GLT8D1, ITGB1P1, AC009060.1, LHX5, RPL37, VPS72, MUC1, CPVL, SH3GL1P3, PALM3,
FBLN2, HCG4P3, LRRC37A17P, CLDND2, NTN5, CTC-487M23.8, UQCC5, THAP3, GPANK1, NICN1, DOC2A, MAN1C1, CNIH3, RP4-816N1.8, RP11-162P23.2, CCDC106, PBX4, CYP39A1, KCNG4, PML, TTLL13, APOLD1, PATL2, SEMA3F, CLDN10

Down-regulated or lower (250):
KCNG3, FABP1, GRIN2C, PNRC2, GNA11, SLX1B, ENTPD5, SLCO2A1, FBXO34, TGFBR1, ZC3H12D, CNNM4, CEACAM1, TPPP, NUDT16, SLC25A24, ACLY, SLC26A3, TMEM164, KIAA1549L, TMEM54, SQLE, TM9SF3, GK, SLC10A5,
RP11-347C12.1, EIF3CL, RTKN2, SHD, LRRC69, GSKIP, TLN2, LBHD1, FERMT1, ANKRD13C, CRYL1, KPNA7, ACSL4, FAM199X, TNPO1, FADS6, KLHL13, CYP2T1P, GNG12, SC5D, LPCAT2, TRIM54, ELOVL7, CLIP1, TUBB4A,
C7orf25, DOCK8, CTRL, CDH8, KCP, AVIL, AACS, TRUB1, INTS6, OTOP3, GUCA2A, SPDYE3, GABPA, TRIM36, RP11-599B13.6, SEC23A, PKP3, EPS15P1, MYORG, HNF4G, TMEM165, ARL5A, HSD17B12, LRRC66, RNF144A,
RPS9P1, PANK1, KCNMB3, INSIG1, PCDH1, ABCB10, FASTKD5, CDC42BPA, CTSE, MPP3, JAML, SLC16A1, CCER2, ACY3, CA2, RNF125, RNF152, FGFBP1, ANKS4B, CHP2, BARX2, MEP1A, PLXNA2, RP11-77K12.7, SEPTIN4,
MBNL3, DGAT1, B3GALT5, SLC38A1, ACE2, FADS2, HMGCS1, IDI1, GPR180, PKP2, ZNF575, RP11-343C2.11, DENND1A, DENND5B, PMP22, RASGRF2, COMMD2, SRPK2, SLC27A2, CDHR2, PLCL2, PFKFB2, TPK1, GCNT2, LSS,
HAPLN4, DPY19L2P3, MYO1A, SLC9A2, TULP4, SELENBP1, SLC35E4, ZNF628, UGT1A4, C11orf86, MICAL2, HHLA2, RPS6KA1, RP11-29H23.5, MVD, FASN, FAM151A, PHLPP2, MBLAC1, KRT6A, MPC1, ENPP1, RPRD1A, ACAT2, POU4F1,
CTSZ, CDH17, CEACAM5, NOSTRIN, CLRN3, DSC2, HYAL1, AC083899.3, SLCO4C1, KALRN, UGT2B17, SLC7A5P2, SHOC2, ATP7B, TMEM150B, RP11-309L24.4, R3HDML, AQP11, UQCC3, MIER3, SSTR2, SATB2, TFRC, NUDT16L2P, AHCYL2,
HACD2, NHERF4, SIDT1, TM6SF2, SLC35D1, NHERF1, FOXP2, PRKAG2, SSR4P1, FAM135A, P2RY2, PRELID3B, KCTD3, OPLAH, ASL, FABP2, P2RY1, WASHC2FP, PSMC1P1, MOB3B, TP53INP2, GCH1, AP5B1, CNTF, ZC3H4,
USH1G, CD1D, EPHB1, CLCN2, RAPGEF2, CLDN23, OSBPL11, VNN3P, ME1, BICDL1, MYCN, TSPAN12, CCL15-CCL14, FSIP2, AP1AR, HOXB6, SLC19A2, GABPB2, STXBP3, CTD-2550O8.5, MB21D2, SNX9, ETHE1, SERINC4, CEP76,
RGS16, ZNF311, OSTF1, RP11-320L11.2, LHFPL2, C8orf44-SGK3, CRACD, NDST1, SLCO2B1, IL15, FRS2, MPZL1, BTNL3, CHFR, CIDEC, LRFN1, NSDHL, CCT8P1, FLVCR1, NID2, ACSF3, CPN2, PTPN9, FER1L6, CD36

Study: GSE147133
